Gene list: LJP006 A549 24H-KIN001-043-0.12
Species: Homo sapiens
Database: Enrichr library LINCS L1000 Chem Pert
Set type: genes differentially expressed after treatment with a drug or compound
Resource: https://clue.io/

Up-regulated or higher (34):
- SLC7A11 (solute carrier family 7 member 11)
- ID1 (inhibitor of DNA binding 1)
- ZNF586 (zinc finger protein 586)
- MS4A3 (membrane spanning 4-domains A3)
- FBXO11 (F-box protein 11)
- CD44 (CD44 molecule (IN blood group))
- FABP7 (fatty acid binding protein 7)
- CDK6 (cyclin dependent kinase 6)
- EREG (epiregulin)
- MPO (myeloperoxidase)
- TIPARP (TCDD inducible poly(ADP-ribose) polymerase)
- SDC1 (syndecan 1)
- S100A2 (S100 calcium binding protein A2)
- LTF (lactotransferrin)
- NPIPB3 (nuclear pore complex interacting protein family member B3)
- IGKV1-5 (immunoglobulin kappa variable 1-5)
- MMP7 (matrix metallopeptidase 7)
- TGFBI (transforming growth factor beta induced)
- CXCL13 (C-X-C motif chemokine ligand 13)
- CEACAM8 (CEA cell adhesion molecule 8)
- CEACAM6 (CEA cell adhesion molecule 6)
- COL1A1 (collagen type I alpha 1 chain)
- STEAP3 (STEAP3 metalloreductase)
- XIST (X inactive specific transcript)
- NAA15 (N-alpha-acetyltransferase 15, NatA auxiliary subunit)
- PHLDA1 (pleckstrin homology like domain family A member 1)
- FOSL1 (FOS like 1, AP-1 transcription factor subunit)
- UBE2G2 (ubiquitin conjugating enzyme E2 G2)
- TACSTD2 (tumor associated calcium signal transducer 2)
- LAPTM4B (lysosomal protein transmembrane 4 beta)
- VAT1 (vesicle amine transport 1)
- DHRS2 (dehydrogenase/reductase 2)
- GNA15 (G protein subunit alpha 15)
- ELANE (elastase, neutrophil expressed)

Down-regulated or lower (53):
- TGM2 (transglutaminase 2)
- LGALS2 (galectin 2)
- SNAP25 (synaptosome associated protein 25)
- GATA3 (GATA binding protein 3)
- CSGALNACT1 (chondroitin sulfate N-acetylgalactosaminyltransferase 1)
- AQP1 (aquaporin 1 (Colton blood group))
- SLC7A7 (solute carrier family 7 member 7)
- ACTG2 (actin gamma 2, smooth muscle)
- APOD (apolipoprotein D)
- MYLK (myosin light chain kinase)
- TPD52L1 (TPD52 like 1)
- UCHL1 (ubiquitin C-terminal hydrolase L1)
- TNFSF10 (TNF superfamily member 10)
- CADPS2 (calcium dependent secretion activator 2)
- BSPRY (B-box and SPRY domain containing)
- SMCO4 (single-pass membrane protein with coiled-coil domains 4)
- IGF1R (insulin like growth factor 1 receptor)
- CITED2 (Cbp/p300 interacting transactivator with ED-rich tail 2)
- PEG10 (paternally expressed 10)
- GADD45B (growth arrest and DNA damage inducible beta)
- TFAP2B (transcription factor AP-2 beta)
- CTTN (cortactin)
- CX3CR1 (C-X3-C motif chemokine receptor 1)
- PDZK1 (PDZ domain containing 1)
- GPER1 (G protein-coupled estrogen receptor 1)
- IFIT1 (interferon induced protein with tetratricopeptide repeats 1)
- BNIP3L (BCL2 interacting protein 3 like)
- CST4 (cystatin S)
- TFF1 (trefoil factor 1)
- RGS2 (regulator of G protein signaling 2)
- MICAL2 (microtubule associated monooxygenase, calponin and LIM domain containing 2)
- ISG20 (interferon stimulated exonuclease gene 20)
- PRKAR2B (protein kinase cAMP-dependent type II regulatory subunit beta)
- TBC1D9 (TBC1 domain family member 9)
- CDKN1C (cyclin dependent kinase inhibitor 1C)
- RNASE4 (ribonuclease A family member 4)
- BTG1 (BTG anti-proliferation factor 1)
- PAPSS2 (3'-phosphoadenosine 5'-phosphosulfate synthase 2)
- UCP2 (uncoupling protein 2)
- PECAM1 (platelet and endothelial cell adhesion molecule 1)
- MEIS2 (Meis homeobox 2)
- NID2 (nidogen 2)
- MAPT (microtubule associated protein tau)
- GJA1 (gap junction protein alpha 1)
- HMGB3 (high mobility group box 3)
- CST1 (cystatin SN)
- PRPF4 (pre-mRNA splicing tri-snRNP complex factor PRPF4)
- CNN1 (calponin 1)
- TIAM1 (TIAM Rac1 associated GEF 1)
- GULP1 (GULP PTB domain containing engulfment adaptor 1)
- ALCAM (activated leukocyte cell adhesion molecule)
- ADA2 (adenosine deaminase 2)
- NR4A2 (nuclear receptor subfamily 4 group A member 2)
